# Relugolix_NCI-H661

Organism: Homo sapiens
Source: Harmonizome dataset Tahoe Therapeutics Tahoe 100M Perturbation Atlas
Set type: drug perturbation
Association: gene-drug perturbation associations by differential expression of gene following drug perturbation
Measurement: gene expression by RNA-seq

Relugolix perturbation in NCI-H661 cell line (Tahoe Therapeutics)

Increased expression (100):
- PCLO (piccolo presynaptic cytomatrix protein)
- COL11A1 (collagen type XI alpha 1 chain)
- RERE (arginine-glutamic acid dipeptide repeats)
- SEMA3C (semaphorin 3C)
- RALGAPA1 (Ral GTPase activating protein catalytic subunit alpha 1)
- FOXP2 (forkhead box P2)
- HSP90AB1 (heat shock protein 90 alpha family class B member 1)
- ARB2A (ARB2 cotranscriptional regulator A)
- HSP90B1 (heat shock protein 90 beta family member 1)
- CALR (calreticulin)
- CTNNA2 (catenin alpha 2)
- SF3B1 (splicing factor 3b subunit 1)
- GASK1B (golgi associated kinase 1B)
- ZFAND3 (zinc finger AN1-type containing 3)
- PEG10 (paternally expressed 10)
- EIF3A (eukaryotic translation initiation factor 3 subunit A)
- TMSB4X (thymosin beta 4 X-linked)
- TXNRD1 (thioredoxin reductase 1)
- ZC3H13 (zinc finger CCCH-type containing 13)
- TIAM2 (TIAM Rac1 associated GEF 2)
- SHROOM3 (shroom family member 3)
- CADM2 (cell adhesion molecule 2)
- GOLIM4 (golgi integral membrane protein 4)
- SPTBN1 (spectrin beta, non-erythrocytic 1)
- PDGFC (platelet derived growth factor C)
- SUPT5H (SPT5 homolog, DSIF elongation factor subunit)
- CDH10 (cadherin 10)
- RAD51B (RAD51 paralog B)
- KDM1A (lysine demethylase 1A)
- HCN1 (hyperpolarization activated cyclic nucleotide gated potassium channel 1)
- EIF3H (eukaryotic translation initiation factor 3 subunit H)
- CAMKMT (calmodulin-lysine N-methyltransferase)
- PCDH18 (protocadherin 18)
- MYL6 (myosin light chain 6)
- DMD (dystrophin)
- EIF4B (eukaryotic translation initiation factor 4B)
- METAP2 (methionyl aminopeptidase 2)
- MSRB3 (methionine sulfoxide reductase B3)
- SMYD3 (SET and MYND domain containing 3)
- TNFRSF19 (TNF receptor superfamily member 19)
- ITPR2 (inositol 1,4,5-trisphosphate receptor type 2)
- PCDH11Y (protocadherin 11 Y-linked)
- ARHGAP15 (Rho GTPase activating protein 15)
- EEF1A1 (eukaryotic translation elongation factor 1 alpha 1)
- IGF1R (insulin like growth factor 1 receptor)
- MYH10 (myosin heavy chain 10)
- RPS2 (ribosomal protein S2)
- NCKAP1 (NCK associated protein 1)
- NCAM2 (neural cell adhesion molecule 2)
- CKAP5 (cytoskeleton associated protein 5)
- EXOC6B (exocyst complex component 6B)
- DACH1 (dachshund family transcription factor 1)
- NPM1 (nucleophosmin 1)
- PLEKHG1 (pleckstrin homology and RhoGEF domain containing G1)
- KLF7 (KLF transcription factor 7)
- PHF3 (PHD finger protein 3)
- LSM14A (LSM14A mRNA processing body assembly factor)
- EGLN1 (egl-9 family hypoxia inducible factor 1)
- TENM3 (teneurin transmembrane protein 3)
- DNAH14 (dynein axonemal heavy chain 14)
- BHLHE40 (basic helix-loop-helix family member e40)
- HNRNPA2B1 (heterogeneous nuclear ribonucleoprotein A2/B1)
- SSR1 (signal sequence receptor subunit 1)
- HYOU1 (hypoxia up-regulated 1)
- NTM (neurotrimin)
- HADHA (hydroxyacyl-CoA dehydrogenase trifunctional multienzyme complex subunit alpha)
- NFE2L2 (NFE2 like bZIP transcription factor 2)
- AP2B1 (adaptor related protein complex 2 subunit beta 1)
- CDH19 (cadherin 19)
- EIF4H (eukaryotic translation initiation factor 4H)
- POLR2B (RNA polymerase II subunit B)
- ENO1 (enolase 1)
- PCDH7 (protocadherin 7)
- TM9SF2 (transmembrane 9 superfamily member 2)
- SNRNP200 (small nuclear ribonucleoprotein U5 subunit 200)
- AKAP9 (A-kinase anchoring protein 9)
- NRDC (nardilysin convertase)
- USP25 (ubiquitin specific peptidase 25)
- ANLN (anillin, actin binding protein)
- UTRN (utrophin)
- NBEA (neurobeachin)
- CCNY (cyclin Y)
- GLI3 (GLI family zinc finger 3)
- KIF1B (kinesin family member 1B)
- SNCA (synuclein alpha)
- DYNC2H1 (dynein cytoplasmic 2 heavy chain 1)
- SSH2 (slingshot protein phosphatase 2)
- TAOK3 (TAO kinase 3)
- WWTR1 (WW domain containing transcription regulator 1)
- MNAT1 (MNAT1 component of CDK activating kinase)
- TBC1D12 (TBC1 domain family member 12)
- EFCAB14 (EF-hand calcium binding domain 14)
- SMAD4 (SMAD family member 4)
- NCOA7 (nuclear receptor coactivator 7)
- ZZEF1 (zinc finger ZZ-type and EF-hand domain containing 1)
- CCDC14 (coiled-coil domain containing 14)
- IPO9 (importin 9)
- PTPN11 (protein tyrosine phosphatase non-receptor type 11)
- LAMP2 (lysosome associated membrane protein 2)
- CALCR (calcitonin receptor)

Decreased expression (100):
- VIM (vimentin)
- TMSB10 (thymosin beta 10)
- RPS6 (ribosomal protein S6)
- PTMA (prothymosin alpha)
- ERBB4 (erb-b2 receptor tyrosine kinase 4)
- RPS16 (ribosomal protein S16)
- MDK (midkine)
- ZC3HAV1 (zinc finger CCCH-type containing, antiviral 1)
- RPS8 (ribosomal protein S8)
- RPL35A (ribosomal protein L35a)
- GAPDH (glyceraldehyde-3-phosphate dehydrogenase)
- RPL11 (ribosomal protein L11)
- HSPA5 (heat shock protein family A (Hsp70) member 5)
- GNAS (GNAS complex locus)
- MARCKS (myristoylated alanine rich protein kinase C substrate)
- COL1A2 (collagen type I alpha 2 chain)
- NUCKS1 (nuclear casein kinase and cyclin dependent kinase substrate 1)
- RPLP1 (ribosomal protein lateral stalk subunit P1)
- ATP5F1B (ATP synthase F1 subunit beta)
- PPDPF (pancreatic progenitor cell differentiation and proliferation factor)
- SIPA1L3 (signal induced proliferation associated 1 like 3)
- PHIP (PHIP subunit of CUL4-Ring ligase complex)
- MYL12B (myosin light chain 12B)
- ROBO1 (roundabout guidance receptor 1)
- RPL19 (ribosomal protein L19)
- RPL23 (ribosomal protein L23)
- RIGI (RNA sensor RIG-I)
- RPS25 (ribosomal protein S25)
- HSPB1 (heat shock protein family B (small) member 1)
- SAMD4A (sterile alpha motif domain containing 4A)
- TRIO (trio Rho guanine nucleotide exchange factor)
- CTNNA3 (catenin alpha 3)
- S100A9 (S100 calcium binding protein A9)
- RBM25 (RNA binding motif protein 25)
- RPL9 (ribosomal protein L9)
- TPT1 (tumor protein, translationally-controlled 1)
- RPL31 (ribosomal protein L31)
- RPL5 (ribosomal protein L5)
- RPS19 (ribosomal protein S19)
- RPLP2 (ribosomal protein lateral stalk subunit P2)
- MRPS6 (mitochondrial ribosomal protein S6)
- ISG15 (ISG15 ubiquitin like modifier)
- CBX3 (chromobox 3)
- BACH2 (BACH transcriptional regulator 2)
- SLC38A2 (solute carrier family 38 member 2)
- ITGAV (integrin subunit alpha V)
- BMPR1A (bone morphogenetic protein receptor type 1A)
- B2M (beta-2-microglobulin)
- PFN1 (profilin 1)
- S100A10 (S100 calcium binding protein A10)
- CNRIP1 (cannabinoid receptor interacting protein 1)
- THOC2 (THO complex subunit 2)
- NRG1 (neuregulin 1)
- ZFP36L1 (ZFP36 like 1 zinc finger CCCH-type)
- RPS13 (ribosomal protein S13)
- APOE (apolipoprotein E)
- PRTG (protogenin)
- RPL34 (ribosomal protein L34)
- CDH4 (cadherin 4)
- ANKRD12 (ankyrin repeat domain 12)
- BAZ2A (bromodomain adjacent to zinc finger domain 2A)
- RPS24 (ribosomal protein S24)
- IRF2BP2 (interferon regulatory factor 2 binding protein 2)
- FTL (ferritin light chain)
- RPL30 (ribosomal protein L30)
- CCN2 (cellular communication network factor 2)
- RPS21 (ribosomal protein S21)
- WSB1 (WD repeat and SOCS box containing 1)
- PRELID2 (PRELI domain containing 2)
- ACTG1 (actin gamma 1)
- UBXN4 (UBX domain protein 4)
- ARID2 (AT-rich interaction domain 2)
- FAM177A1 (family with sequence similarity 177 member A1)
- KHDRBS1 (KH RNA binding domain containing, signal transduction associated 1)
- SRRM2 (serine/arginine repetitive matrix 2)
- WASF2 (WASP family member 2)
- RPL36A (ribosomal protein L36a)
- LRRC4C (leucine rich repeat containing 4C)
- YES1 (YES proto-oncogene 1, Src family tyrosine kinase)
- MAP1LC3B (microtubule associated protein 1 light chain 3 beta)
- RSF1 (remodeling and spacing factor 1)
- PSMA7 (proteasome 20S subunit alpha 7)
- SMIM44 (small integral membrane protein 44)
- IGF2BP3 (insulin like growth factor 2 mRNA binding protein 3)
- ANKRD33B (ankyrin repeat domain 33B)
- SERF2 (small EDRK-rich factor 2)
- MAP4K4 (mitogen-activated protein kinase kinase kinase kinase 4)
- RPL26 (ribosomal protein L26)
- NKTR (natural killer cell triggering receptor)
- CUX1 (cut like homeobox 1)
- RPS27A (ribosomal protein S27a)
- POLR2A (RNA polymerase II subunit A)
- SMG1 (SMG1 nonsense mediated mRNA decay associated PI3K related kinase)
- RPL36 (ribosomal protein L36)
- CCDC88A (coiled-coil and HOOK domain protein 88A)
- RPL37A (ribosomal protein L37a)
- HS6ST2 (heparan sulfate 6-O-sulfotransferase 2)
- CITED2 (Cbp/p300 interacting transactivator with ED-rich tail 2)
- KPNB1 (karyopherin subunit beta 1)
- MED12L (mediator complex subunit 12L)
